CPC007 HA1E 24H-geldanamycin-10.0
Homo sapiens, Enrichr library LINCS L1000 Chem Pert

Set type: genes differentially expressed after treatment with a drug or compound
Resource: https://clue.io/

Up-regulated or higher (130):
- ABHD6 (abhydrolase domain containing 6, acylglycerol lipase)
- ADD3 (adducin 3)
- ADH5 (alcohol dehydrogenase 5 (class III), chi polypeptide)
- AGGF1 (angiogenic factor with G-patch and FHA domains 1)
- AGPAT5 (1-acylglycerol-3-phosphate O-acyltransferase 5)
- AIMP1 (aminoacyl tRNA synthetase complex interacting multifunctional protein 1)
- ALDH9A1 (aldehyde dehydrogenase 9 family member A1)
- ALDOA (aldolase, fructose-bisphosphate A)
- AMZ2 (archaelysin family metallopeptidase 2)
- ARMC8 (armadillo repeat containing 8)
- ASPHD1 (aspartate beta-hydroxylase domain containing 1)
- ATP6V0A1 (ATPase H+ transporting V0 subunit a1)
- AURKA (aurora kinase A)
- BMP7 (bone morphogenetic protein 7)
- BSPRY (B-box and SPRY domain containing)
- BTF3P11 (basic transcription factor 3 pseudogene 11)
- C2orf68 (chromosome 2 open reading frame 68)
- C2orf72 (chromosome 2 open reading frame 72)
- CA3 (carbonic anhydrase 3)
- CALCRL (calcitonin receptor like receptor)
- CCKBR (cholecystokinin B receptor)
- CCNA2 (cyclin A2)
- CCT6A (chaperonin containing TCP1 subunit 6A)
- CD33 (CD33 molecule)
- CD40 (CD40 molecule)
- CENPC (centromere protein C)
- CHIC2 (cysteine rich hydrophobic domain 2)
- CLEC1B (C-type lectin domain family 1 member B)
- COA1 (cytochrome c oxidase assembly factor 1)
- COQ8A (coenzyme Q8A)
- COX7A2 (cytochrome c oxidase subunit 7A2)
- CR2 (complement C3d receptor 2)
- CRISP3 (cysteine rich secretory protein 3)
- CRYGC (crystallin gamma C)
- CSGALNACT2 (chondroitin sulfate N-acetylgalactosaminyltransferase 2)
- CTSB (cathepsin B)
- CYP1A2 (cytochrome P450 family 1 subfamily A member 2)
- CYTH1 (cytohesin 1)
- DCTN5 (dynactin subunit 5)
- DDX19A (DEAD-box helicase 19A)
- DEFB126 (defensin beta 126)
- DICER1 (dicer 1, ribonuclease III)
- DVL1 (dishevelled segment polarity protein 1)
- EHD2 (EH domain containing 2)
- EID1 (EP300 interacting inhibitor of differentiation 1)
- EPS15 (epidermal growth factor receptor pathway substrate 15)
- FCGR2A (Fc gamma receptor IIa)
- FCN1 (ficolin 1)
- FMO5 (flavin containing dimethylaniline monoxygenase 5)
- FOSL2 (FOS like 2, AP-1 transcription factor subunit)
- FZD5 (frizzled class receptor 5)
- FZR1 (fizzy and cell division cycle 20 related 1)
- G6PC2 (glucose-6-phosphatase catalytic subunit 2)
- GINS2 (GINS complex subunit 2)
- GPATCH3 (G-patch domain containing 3)
- GPER1 (G protein-coupled estrogen receptor 1)
- GRM4 (glutamate metabotropic receptor 4)
- HESX1 (HESX homeobox 1)
- HSP90B1 (heat shock protein 90 beta family member 1)
- HSPH1 (heat shock protein family H (Hsp110) member 1)
- IFI44L (interferon induced protein 44 like)
- IGHM (immunoglobulin heavy constant mu)
- IL16 (interleukin 16)
- IL17RC (interleukin 17 receptor C)
- IMPDH1 (inosine monophosphate dehydrogenase 1)
- INTS9 (integrator complex subunit 9)
- INVS (inversin)
- IPPK (inositol-pentakisphosphate 2-kinase)
- IQGAP1 (IQ motif containing GTPase activating protein 1)
- ITGB4 (integrin subunit beta 4)
- ITGBL1 (integrin subunit beta like 1)
- ITPKA (inositol-trisphosphate 3-kinase A)
- JAK3 (Janus kinase 3)
- JAM2 (junctional adhesion molecule 2)
- KANSL1L (KAT8 regulatory NSL complex subunit 1 like)
- KAZALD1 (Kazal type serine peptidase inhibitor domain 1)
- KCNK5 (potassium two pore domain channel subfamily K member 5)
- KLHL27 (kelch like family member 27)
- KRT5 (keratin 5)
- KRT84 (keratin 84)
- LAMP2 (lysosome associated membrane protein 2)
- LEPR (leptin receptor)
- LIMK2 (LIM domain kinase 2)
- MAPRE3 (microtubule associated protein RP/EB family member 3)
- MELK (maternal embryonic leucine zipper kinase)
- MTA1 (metastasis associated 1)
- NCR1 (natural cytotoxicity triggering receptor 1)
- NISCH (nischarin)
- NPAS1 (neuronal PAS domain protein 1)
- NPRL3 (NPR3 like, GATOR1 complex subunit)
- NREP (neuronal regeneration related protein)
- NUP214 (nucleoporin 214)
- OXCT1 (3-oxoacid CoA-transferase 1)
- P2RY14 (purinergic receptor P2Y14)
- P2RY2 (purinergic receptor P2Y2)
- PAGR1 (PAXIP1 associated glutamate rich protein 1)
- PHGDH (phosphoglycerate dehydrogenase)
- PKP3 (plakophilin 3)
- PLA2G2E (phospholipase A2 group IIE)
- POLR2I (RNA polymerase II subunit I)
- PPFIBP2 (PPFIB scaffold protein 2)
- PPIA (peptidylprolyl isomerase A)
- PRAMEF11 (PRAME family member 11)
- PRMT8 (protein arginine methyltransferase 8)
- PSME2 (proteasome activator subunit 2)
- RASGRF1 (Ras protein specific guanine nucleotide releasing factor 1)
- RBCK1 (RANBP2-type and C3HC4-type zinc finger containing 1)
- RETSAT (retinol saturase)
- RNF34 (ring finger protein 34)
- RPA1 (replication protein A1)
- RPN1 (ribophorin I)
- RTN3 (reticulon 3)
- SIRT3 (sirtuin 3)
- SMG7-AS1 (SMG7 antisense RNA 1)
- SMYD3 (SET and MYND domain containing 3)
- SUGCT (succinyl-CoA:glutarate-CoA transferase)
- TADA3 (transcriptional adaptor 3)
- TAFAZZIN (tafazzin, phospholipid-lysophospholipid transacylase)
- TAPBPL (TAP binding protein like)
- TAX1BP1 (Tax1 binding protein 1)
- TBC1D1 (TBC1 domain family member 1)
- TCP10L3 (t-complex 10 like 3 (pseudogene))
- TG (thyroglobulin)
- TGFBR2 (transforming growth factor beta receptor 2)
- TGM3 (transglutaminase 3)
- TJAP1 (tight junction associated protein 1)
- TLR5 (toll like receptor 5)
- UBE2L6 (ubiquitin conjugating enzyme E2 L6)
- VAMP1 (vesicle associated membrane protein 1)
- ZC3H7B (zinc finger CCCH-type containing 7B)

Down-regulated or lower (200):
ABCA5, ABCA6, ABCB6, ABCF2, ABHD2, ACSBG1, ACTG1, ADAMTS7, ADCY2, AGA, AGL, AGTR1, AKT1, ANKRA2, ANXA11, AP1M2, AP3D1, APBA1, APC2, APMAP, AQP1, AQP7, ARHGAP28, ARHGAP33, ARHGEF2,
ARID1A, ARID5B, ARL4D, ART3, ASAP3, ASMTL, ATG10, ATP2C1, ATP5MJ, ATP5PF, ATP6V0C, ATP6V1D, ATXN2L, ATXN3, AXIN1, B3GALT2, B9D2, BAG4, BAHCC1, BBX, BGN, BIN1, BLZF1, BNC2, BTC,
BTN2A2, C10orf95, C11orf71, C2, CACNA1I, CADM1, CALU, CAPG, CARMIL1, CARTPT, CCDC59, CCDC81, CCL11, CCL5, CCNG2, CD36, CD47, CDC14B, CDC40, CDC42EP4, CDK13, CDK19, CDK5RAP3, CDKN2D, CEBPD,
CELSR3, CENPS, CEP72, CEP85, CFLAR, CHD8, CHMP6, CHP2, CHPF2, CHRNA9, CHST3, CIZ1, CLDN7, CLEC7A, CLN8, COL4A3, CORIN, CPN2, CPNE6, CREB1, CREBL2, CTDP1, CUL5, CYP2A6, CYP3A43,
CYP3A7, DDR1, DDX31, DEPDC1, DFFB, DICER1, DKK3, DOCK5, DOCK9, DPP6, DPT, DRAM1, EHMT1, EIF3M, EIF5A, EMC7, ENDOU, ENPP1, ESRRA, ESS2, F11R, FAIM, FAM149B1, FAM153A, FBN1,
FCGR2C, FGF5, GADD45B, GAPDHS, GART, GATA3, GGA1, GH1, GINS4, GJB5, GRN, GTF2E2, HBB, HCN2, HEMK1, HLA-DMA, HLA-DRA, HOMER2, ITGB4, KCNJ5, KCTD5, KIAA0509, KIAA0753, LDHC, LHFPL6,
LINC01565, MAPKAPK2, MISP, MYO10, N4BP2L2-IT2, NALF1, NALF2, NIPSNAP1, NOSIP, NPAT, NQO1, NQO2, NUBP2, OGFRL1, OR2S2, PLP1, PLS3, PLXDC1, PLXNA1, PODXL, PPARG, PSMD9, PTPN1, PXN, REX1BD,
RNH1, SESN1, SH3BP5, SKIC2, SKP1, SLC22A1, SLC25A5, SLC5A6, SMNDC1, SPAG7, SSTR3, SYK, TAF1A, TANK, TJP1, TRIB1, TSPAN4, UBE3C, UTP25, WNT6, XBP1, YJU2, ZPBP, ZSCAN12, ZYX
